# ZNF367

Organism: Homo sapiens
Source: CM4AI KOLF21J CRISPRi Gene Perturbation Atlas, Harmonizome

Up-regulated genes (218):
A3GALT2, ABCA6, ABLIM3, ACOD1, ACTR3, ADAP1, AGAP2, ALPG, AMBP, ANKRD7, APOBEC4, APOC4, ARFGAP3, ART4, ASB14, ASB5, ASMT, ATAD5, ATOH7, ATP6V0A2, ATP6V1C1, BDKRB1, BDKRB2, BLOC1S6, BTBD16,
BTG4, C1QTNF9, C2CD4A, C3orf80, C8orf74, C9, C9orf43, CA6, CABP7, CAMK2B, CATSPERH, CD34, CD5, CDC20B, CDSN, CHIT1, CHRM1, CIDEB, CLCA2, CLEC2A, CLPSL1, CLRN1, COG6, CSF1R, CSTA,
CTNNBL1, CTSF, DHPS, DIPK1C, DIPK2B, DLX3, DNAAF6, DQX1, DRD2, DRG1, DUXB, EFCAB3, FAIM2, FAM120AOS, FAM120C, FBXO30, FGF21, FGFBP1, FMC1, FMOD, GDNF, GINS4, GJA9, GJC2, GNG10,
GP5, GREM1, GRHL3, GRM6, H2AC14, H3-3B, H3-5, HMBOX1, HNRNPH3, HS3ST6, HSD17B13, ICAM4, IL6, INHBB, ITGA7, JMJD1C, KCNJ9, KLF17, KRT80, LAPTM5, LCP2, LGALS14, LGI1, LHX2, LIN7C,
LMAN2, LOC101929614, LOC124904411, LOC124906010, LONRF2, LRRC56, LRRIQ3, LTB4R2, LY86, LY96, MAGEB2, MAS1, MLH1, MPO, MRPS31, MT3, MYL6, NAGS, NCOA6, NDST4, NF1, NKX2-6, NKX6-1, NLRC3, NOPCHAP1,
NPIPB8, NPPA, NPY2R, NR1D2, NRIP2, OR10A2, OR2T8, OTOR, PCDHA6, PCDHA8, PCDHB7, PCDHGB3, PDE1B, PFN1, PKP1, PLA1A, PNRC2, POU3F2, POU5F1, PPP1R10, PPP1R3G, PRRT1B, PTDSS1, PTH2R, PYDC1,
RANBP3L, RCVRN, REN, RGR, RNASE10, RPA4, RPL18A, RPL22L1, RPL27A, RPL28, RPS15, RPS24, RPS27A, SAG, SCML4, SERPINB10, SERPINB3, SF3B4, SHOX, SIRPB2, SIX1, SLC24A2, SLC26A4, SLC30A4, SLC4A2,
SLC7A4, SLC9C2, SMAD6, SNTN, SNX30, SNX6, STMP1, SYCP1, TAF9B, TAL2, TAS1R1, TAT, TBC1D21, TBC1D26, TBX15, TEX101, TFPI, THEMIS, THPO, TMC8, TMEM236, TMEM256, TMIE, TOMM7, TRIM46,
TRIM63, TRIM67, TSKS, TTC22, TUBB8, UCP1, UPK1B, UPK3A, USP50, VCX, VXN, WFDC9, ZBTB38, ZCCHC12, ZDHHC7, ZFHX4, ZNF492, ZNF814
